# BRD-K69840642_HDAC6 inhibitor ISOX_HT29_6.0_h_10.0_um

Organism: Homo sapiens
Source: Harmonizome dataset LINCS L1000 CMAP Signatures of Differentially Expressed Genes for Small Molecules
Set type: small molecule perturbation
Association: gene-small molecule associations by differential expression of gene following small molecule perturbation
Measurement: gene expression by L1000 assay

Increased expression (193):
ASRGL1, CRAT, PDE6D, HADHA, FKBP1B, SEPTIN6, NEU1, FBLN5, SERPINA5, STK17A, STOM, CCND3, SNN, PNMA8A, VIM, RTN3, IDI1, WFS1, MT2A, ZNF277, IFI44L, MXI1, CHPT1, CYFIP2, RAP1GAP,
TRIM36, SERPINB9, FBXO3, CLIC4, CYLD, GLRX, ATP6V0D1, OAT, PRDX1, CDS2, CTSV, PCMT1, H1-0, NHERF1, PLA2G15, AKR1B1, TIMP3, HECA, CAP1, DPYSL2, TRAK2, TXNIP, VAMP1, ABHD3, ECHDC3,
CD3D, AKAP12, SGK1, RAD9A, MAP1LC3B, RABAC1, COL10A1, AOX1, VAT1, PBXIP1, TSC22D3, CDK2, LIPA, SNAP23, IGKV1-5, SERPINI1, GDPD5, AAMDC, WIPI1, PAPSS2, MT1X, RIOK3, H1-2, BNIP3L, OPN3,
DSTN, DKK3, FADS3, LTA4H, KLHL24, ANOS1, PKIG, INHBA, ITM2C, ASAP3, IQGAP2, PHKG2, SKAP2, CALM1, BPGM, ADA, SMARCD3, MICB, IFT57, SLC2A6, MT1G, SERPINE2, MT1F, INSIG1, ASMTL,
BLVRA, ATP6V1D, SCPEP1, KCTD5, ADCY9, NCOA3, IFI6, MT1E, STAT1, STXBP1, PNMA2, SPAG9, SGCE, CYBB, OPTN, ATG2A, EIF5A, OSTM1, TUBA1A, GSTM3, METRN, ANXA6, CYB5R1, MT1H, CRIP1,
LDLRAD4, CAMK2N1, ACOT7, CGRRF1, LRRFIP2, MAPRE2, 1060P11.3, RIMS3, IFI27, IL32, HSPA2, NOSIP, SLC9A6, SLC1A1, MLF1, TSPAN7, FDFT1, MT1HL1, GOLGA7, FOXO4, PHF20, WDR47, ARHGAP29, ADD3, NDUFV1,
YPEL5, RPS6KA1, TBPL1, GADD45B, YWHAZ, CPM, CETN2, GNAI2, ALDOC, CLIC5, PRKCD, CDKN1A, CLDN3, FKBP1A, TAX1BP1, NMT2, TUBA4A, PTPN1, FN1, MAGEB2, FAM117A, TUFT1, IGFBP5, DDIT4, LGALS1,
TUBB2A, TNNT1, PSENEN, LPIN1, TNFSF10, CDK2AP2, ROGDI, ITM2A, IFIT1, CPVL, CDKN1C, DGKA, MXRA7, ISG15, L1CAM, DNAJB1, PEG10, CORO1A

Decreased expression (143):
- ADGRE5 (adhesion G protein-coupled receptor E5)
- ADORA2B (adenosine A2b receptor)
- AGR2 (anterior gradient 2, protein disulphide isomerase family member)
- AKAP8 (A-kinase anchoring protein 8)
- ALDH3A1 (aldehyde dehydrogenase 3 family member A1)
- AMOTL2 (angiomotin like 2)
- ANXA10 (annexin A10)
- AQP9 (aquaporin 9)
- ARID1A (AT-rich interaction domain 1A)
- ATF1 (activating transcription factor 1)
- ATF5 (activating transcription factor 5)
- AURKA (aurora kinase A)
- AUTS2 (activator of transcription and developmental regulator AUTS2)
- BCLAF1 (BCL2 associated transcription factor 1)
- BEX1 (brain expressed X-linked 1)
- BMP4 (bone morphogenetic protein 4)
- C2CD5 (C2 calcium dependent domain containing 5)
- CA12 (carbonic anhydrase 12)
- CAD (carbamoyl-phosphate synthetase 2, aspartate transcarbamylase, and dihydroorotase)
- CCNA2 (cyclin A2)
- CD58 (CD58 molecule)
- CEBPD (CCAAT enhancer binding protein delta)
- CHD1L (chromodomain helicase DNA binding protein 1 like)
- COMT (catechol-O-methyltransferase)
- CTBP1 (C-terminal binding protein 1)
- CTPS1 (CTP synthase 1)
- CTSO (cathepsin O)
- CXCL8 (C-X-C motif chemokine ligand 8)
- CYTIP (cytohesin 1 interacting protein)
- DACH1 (dachshund family transcription factor 1)
- DCTD (dCMP deaminase)
- DENND2D (DENN domain containing 2D)
- DKC1 (dyskerin pseudouridine synthase 1)
- DKK1 (dickkopf Wnt signaling pathway inhibitor 1)
- ECPAS (Ecm29 proteasome adaptor and scaffold)
- EGFR (epidermal growth factor receptor)
- EIF4B (eukaryotic translation initiation factor 4B)
- EMG1 (EMG1 N1-specific pseudouridine methyltransferase)
- ERAP2 (endoplasmic reticulum aminopeptidase 2)
- EREG (epiregulin)
- FANCL (FA complementation group L)
- FERMT1 (FERM domain containing kindlin 1)
- FKBP11 (FKBP prolyl isomerase 11)
- FOSL1 (FOS like 1, AP-1 transcription factor subunit)
- GABPB1 (GA binding protein transcription factor subunit beta 1)
- GALNT12 (polypeptide N-acetylgalactosaminyltransferase 12)
- GALNT7 (polypeptide N-acetylgalactosaminyltransferase 7)
- GATAD1 (GATA zinc finger domain containing 1)
- GEMIN4 (gem nuclear organelle associated protein 4)
- GPNMB (glycoprotein nmb)
- GPX2 (glutathione peroxidase 2)
- GSAP (gamma-secretase activating protein)
- GSE1 (Gse1 coiled-coil protein)
- GSTO1 (glutathione S-transferase omega 1)
- GTPBP8 (GTP binding protein 8)
- GZMB (granzyme B)
- HMGA2 (high mobility group AT-hook 2)
- HMGB2 (high mobility group box 2)
- HMGCS2 (3-hydroxy-3-methylglutaryl-CoA synthase 2)
- HNRNPAB (heterogeneous nuclear ribonucleoprotein A/B)
- ID1 (inhibitor of DNA binding 1)
- IL1R2 (interleukin 1 receptor type 2)
- IRAK1 (interleukin 1 receptor associated kinase 1)
- JADE2 (jade family PHD finger 2)
- KANK1 (KN motif and ankyrin repeat domains 1)
- KCNK1 (potassium two pore domain channel subfamily K member 1)
- KEAP1 (kelch like ECH associated protein 1)
- KPNB1 (karyopherin subunit beta 1)
- LANCL2 (LanC like glutathione S-transferase 2)
- LMNB2 (lamin B2)
- LPL (lipoprotein lipase)
- LTF (lactotransferrin)
- MCTP1 (multiple C2 and transmembrane domain containing 1)
- MECOM (MDS1 and EVI1 complex locus)
- MEPCE (methylphosphate capping enzyme)
- MET (MET proto-oncogene, receptor tyrosine kinase)
- MRPS30 (mitochondrial ribosomal protein S30)
- MTA1 (metastasis associated 1)
- MYC (MYC proto-oncogene, bHLH transcription factor)
- NBN (nibrin)
- NOP16 (NOP16 nucleolar protein)
- NRIP1 (nuclear receptor interacting protein 1)
- NSMAF (neutral sphingomyelinase activation associated factor)
- OBSL1 (obscurin like cytoskeletal adaptor 1)
- PGLS (6-phosphogluconolactonase)
- PHIP (PHIP subunit of CUL4-Ring ligase complex)
- PHLDA1 (pleckstrin homology like domain family A member 1)
- PIGG (phosphatidylinositol glycan anchor biosynthesis class G (EMM blood group))
- PLBD1 (phospholipase B domain containing 1)
- PLK1 (polo like kinase 1)
- PMF1 (polyamine modulated factor 1)
- PNN (pinin, desmosome associated protein)
- POGK (pogo transposable element derived with KRAB domain)
- PON2 (paraoxonase 2)
- PRDX4 (peroxiredoxin 4)
- PRR7 (proline rich 7, synaptic)
- PTGS2 (prostaglandin-endoperoxide synthase 2)
- PTPRZ1 (protein tyrosine phosphatase receptor type Z1)
- RCN1 (reticulocalbin 1)
- REPIN1 (replication initiator 1)
- RPL10 (ribosomal protein L10)
- RPP38 (ribonuclease P/MRP subunit p38)
- RRM2 (ribonucleotide reductase regulatory subunit M2)
- S100A7 (S100 calcium binding protein A7)
- S100A8 (S100 calcium binding protein A8)
- SENP6 (SUMO specific peptidase 6)
- SERPINB1 (serpin family B member 1)
- SINHCAF (SIN3-HDAC complex associated factor)
- SLC35F2 (solute carrier family 35 member F2)
- SLC5A6 (solute carrier family 5 member 6)
- SLC7A1 (solute carrier family 7 member 1)
- SLC7A11 (solute carrier family 7 member 11)
- SMAD3 (SMAD family member 3)
- SMAGP (small cell adhesion glycoprotein)
- SMYD2 (SET and MYND domain containing 2)
- SPR (sepiapterin reductase)
- SPRY2 (sprouty RTK signaling antagonist 2)
- ST7 (suppression of tumorigenicity 7)
- STC2 (stanniocalcin 2)
- STEAP1 (STEAP family member 1)
- STEAP3 (STEAP3 metalloreductase)
- STK26 (serine/threonine kinase 26)
- SUV39H1 (SUV39H1 histone lysine methyltransferase)
- SYNCRIP (synaptotagmin binding cytoplasmic RNA interacting protein)
- TCERG1 (transcription elongation regulator 1)
- TDO2 (tryptophan 2,3-dioxygenase)
- TFF1 (trefoil factor 1)
- TGIF1 (TGFB induced factor homeobox 1)
- TIMM13 (translocase of inner mitochondrial membrane 13)
- TLCD3A (TLC domain containing 3A)
- TLK1 (tousled like kinase 1)
- TPBG (trophoblast glycoprotein)
- TSKU (tsukushi, small leucine rich proteoglycan)
- TSPAN8 (tetraspanin 8)
- TTC39A (tetratricopeptide repeat domain 39A)
- UCK2 (uridine-cytidine kinase 2)
- UFC1 (ubiquitin-fold modifier conjugating enzyme 1)
- UMPS (uridine monophosphate synthetase)
- UPK1B (uroplakin 1B)
- USP1 (ubiquitin specific peptidase 1)
- USP22 (ubiquitin specific peptidase 22)
- XBP1 (X-box binding protein 1)
- ZBTB38 (zinc finger and BTB domain containing 38)
